Genes With A Decrease Of SUZ12 Binding In Their Promoter Regions In Corpus Callosum Of BN Vs WT Mice PMID31015293
Mus musculus, Enrichr library HDSigDB Mouse 2021

Study: PMID:31015293
Set type: gene signatures collected for Huntington's disease research
Resource: https://www.hdinhd.org/

Genes (452):
Pde11a, Tmem267, Aftph, Mir598, Itgb3, Trmt10b, Mad2l2, Sbk3, Trpm1, Tmem44, Tmem270, Lix1l, Tulp4, Slc26a3, Slc25a30, Ankfn1, Tubg1, Ccser2, Agbl2, Csmd2, Cd27, Mir491, Itga4, Il17ra, Cyp4b1,
Sh3glb2, Tpd52, Slc8b1, Tns1, Lmntd1, Fbf1, Ern2, Lmna, Lrrc47, Lsp1, Garem2, Lpcat2, Tacc2, Ppp1r14c, Gng2, Bcar3, Tmem115, Bnip1, Vdr, Sars2, Il20, Dpy19l3, Snx10, Plekha2, Hebp1,
Kcng1, Cspp1, Skap1, Mir543, Thbs2, Timp2, Fkbp5, Lrfn3, Nos1, Ppp2r5a, Itga3, Sipa1l3, Clptm1l, Mrpl58, Pcnx2, Iffo2, Cacna2d2, Dbh, Borcs7, Ddc, Prcd, Tcf7l1, Gmnc, Mir376b, Slco5a1,
Myo10, Slc39a14, Dpysl4, Slc30a10, Cdh23, Il17c, Phf24, Sec14l4, N4bp3, Tfam, Ttll13, Chek2, Slc10a7, Ttll11, Mfge8, Nploc4, Sgsm1, Mras, Igf2, S100z, Mir376c, Daam2, Begain, Bcl2l10, Pon1,
Samd3, Pnpla7, Oas3, Tenm4, Zgpat, Anpep, Rab44, Srek1, Ccdc33, Fgd2, Tnnt3, Lefty1, Ppp1r42, Lonrf2, Galnt6, Aldh3b1, Kcnk2, Klhdc8a, Dnase1l3, Fxyd1, Minar2, Drp2, Draxin, Vwa3a, Ergic2,
Kcnc1, Klk5, Otop2, Uox, Cacna2d4, Insc, Senp5, Kcnma1, Ndufa10, Slco3a1, Tspan10, Prap1, Ank2, Por, Oas2, Nol4l, Cpne5, Gls2, Unc93b1, Gmfg, Enpp7, Cct2, Togaram2, Polr2b, Tbc1d24,
Ereg, Mepe, Pax5, Atp13a2, Rhcg, Acsm5, Cobl, Tmem144, Il15ra, Timm10b, Ccdc141, Clec16a, Nr5a2, Il13, Celsr3, Klhl18, Osmr, Rabgef1, Stmnd1, Sgk1, Stau2, Ggt1, Sp100, Hivep3, Vps37b,
Kbtbd7, Brd3, Fam240a, Cul2, Meis3, Lrrc1, Grb7, Pank1, Rab12, Prkar2a, Vps37d, Plcd4, Higd1b, Adamts2, Drd3, Slco2a1, Slc44a5, Hs1bp3, Abhd15, Cct5, Plk5, Wsb2, Zmat4, Faah, Kcns2,
Atf3, Dnai2, Cracdl, Pde7b, Ankfy1, Tmem229a, Shisal1, Jazf1, Rmc1, Clint1, Nhej1, Msc, Afap1, Mdga1, Best1, Lcn10, Myl3, Disc1, Colq, Nrxn1, Taco1, Sra1, Ltb4r2, Dao, Sigirr,
Slc6a12, Kirrel2, Camkk2, Ralgds, Frem2, Catip, Ankrd34b, Lpo, Sugp2, Crispld2, Entpd7, Cdh13, Capn9, Ephb2, Sacs, Abcc6, Ndfip2, Pou6f1, Stim1, Spata1, Ripor3, Coq5, Dmbx1, Nr3c2, Pabpc1l,
Dcst1, C8a, Krt78, Sult2b1, Nomo1, Bcas1, Lrit3, Tfec, Aldh1l2, Gdf2, Dhtkd1, Wnt10a, Zbtb46, Mrgprg, Syk, Noc3l, Tango2, Fam149a, B3galt5, Cnga3, Hap1, Gaa, Zdhhc4, Cbs, Abl1,
Mroh1, Eftud2, Actr10, Tmem87b, Srrm3, Dner, Lrp1, Hnf1a, Fggy, Svop, Trim62, Tas1r2, Epha3, Fcgbpl1, Habp2, Hrh1, Antxr1, Grin1, Nfix, Muc3a, Ergic1, Fam184a, Acsf2, Lrrc58, Lman1,
Aifm2, Tubgcp3, E2f7, Tmem125, Kcnab2, Cdk19, Cmklr1, Wfdc11, Grm4, Bfsp1, Mrps12, Ccdc121rt2, Nwd1, Sorcs2, Krt9, Laptm5, Focad, Atpsckmt, Inpp4b, Gas7, Ccdc8, Upp2, Pou2f2, Bcl3, Arhgap40,
Aldh1l1, Smurf1, Lrrfip2, Fxyd7, Eya2, Ighg1, Cdh22, Gramd1a, Camk1, Pecam1, Ltbr, Cog7, Ccdc88a, Ulk4, Miga1, Fhad1, Pcdhga8, Sp6, Spacdr, Ssbp2, Ptpn11, Hydin, Acox2, Nudcd3, Inpp5k,
Nostrin, Tg, Kcnn4, Ptpa, Hapln3, Slc4a8, Hhat, Sun1, Endou, Capstert, Slc23a1, Lmf1, Tmem63a, Synpo2, Akirin1, Chd5, Vat1l, Tmem74b, Itln1, Zmynd12, Slc16a9, Mir495, Pi4ka, Pde2a, Ero1b,
Zeb1, Ephx4, Sftpb, Wipf3, Igsf8, Agtpbp1, Acrbp, Krt72, Slc10a2, Lrpprc, Sbk2, Ush2a, Axl, Piwil4, Nup188, Wscd2, Ccnb1, Mir654, Tdrp, Pard3, Unc13b, Cpxm2, Elmo1, Parp4, Phactr3,
Mia2, Naaa, Usp30, Mir802, Dcdc2c, Acsbg1, Myom2, Slc11a1, Vwa5b1, Ngef, Tmem182, Zc3h7a, Npy4r, Septin9, Plcb4, Mrgprd, Smim1, Klhl5, Met, Tgm4, Brsk1, Tomm7, Sez6l2, Klk13, Ptprn,
Sh3bgr, Lime1, Igf2bp2, Nae1, Slc26a5, Kctd3, Ablim1, Fabp12, Esr1, Fgf7, Hipk3, Pml, Bnip5, Mast1, Dus2, Sc5d, Plppr5, Spink2, Fam81a, Gna15, Vps36, Dolk, Fam221a, Pde1a, Sgce,
Ccdc40, Scamp1
